Gene list: Fus Sequencing Anti-Fus Immunoprecipitation GSE71812 1
Species: Homo sapiens
Database: Enrichr library RNAseq Automatic GEO Signatures Human
Study: GSE71812
Set type: genes differentially expressed between conditions of a GEO RNA-seq study

Up-regulated or higher (250):
AC006386.1, AC012005.1, AC093616.4, ACP3, ADAMTS3, ADAMTS5, AHNAK, AIFM3, ALPK1, AMOTL2, ANKMY2, ANKRD42, ANTXR1, ANTXR2, ANXA4, APH1B, APOBEC3C, APOE, ARHGEF28, ARSD, ARSL, ATP11A, ATP8A2, B3GALT4, C1QTNF6,
C7, CA12, CACNA2D1, CALCRL, CAP2, CASP4, CBLB, CCDC80, CDH11, CDH2, CDO1, CERKL, CLCN3, CLDN12, CMTM6, CNFN, COL19A1, CORO1B, CPED1, CPNE8, CROT, CTF1, CTSO, CYB5R2, CYBRD1,
CYP4V2, DCN, DDX60L, DGKA, DHRS1, DKK2, DLC1, DLX3, DNAJC22, DOCK1, DPYD, DUSP10, EFCAB14, EFNA4, ELL3, ERBB4, EVA1B, EXT1, EYA4, FAM111A, FAM20C, FAM231D, FAM89A, FAP, FAS,
FCGRT, FGFR1, FHIP1A, FRZB, FSTL1, GAD1, GALNT12, GAS2, GBX2, GPC3, GPC6, GPX8, GRIK2, GRN, HEATR5A, HGF, HGSNAT, HIPK3, HOXC11, HSD3B7, HTR7, IGSF11, IL11RA, IL17RC, IL7,
INKA2, IQSEC2, IRF9, ITGB8, KCNMB4, KIRREL1, KREMEN1, LANCL3, LDAF1, LGR4, LGR5, LHFPL6, LHX8, LINGO2, LPAR1, LRBA, LRP10, LRP1B, LSP1, LUM, MAB21L2, MAN1A1, MAP3K12, MARVELD1, MBNL2,
MEF2C, MERTK, MEST, MMP11, MOV10, MSRB3, MTMR11, MVP, NADK2, NCOA7, NCSTN, NHLRC4, NHS, NIPAL1, NOL3, NR3C1, NTNG1, ORAI3, OSBPL3, PAM, PBXIP1, PCDH15, PCDH18, PCDH20, PDE10A,
PDZRN3, PHLDA3, PHLDB1, PKD2, PLXDC2, PLXNC1, PPM1J, PPP1R13B, PPP2R5A, PRICKLE2, PRKG1, PRXL2C, PTGER2, PTGFRN, PTGR1, PTN, PTPN14, PTPN21, PTPN3, PTPRB, PTPRG, PTPRJ, PTPRR, PTX3, PYROXD2,
RARB, RBMS1, RHBDF1, ROM1, RTL5, S100A11, S100A13, SAMD9L, SCN4B, SDSL, SERINC3, SERPINF1, SESN3, SFRP1, SH3RF1, SHFL, SIDT2, SIRPA, SIX1, SLC12A4, SLC16A4, SLC27A3, SLC66A3, SORCS1, SOX5,
SP110, SP5, SPATA18, SPRY3, SSBP2, SSH3, ST6GAL1, STAC, STARD4, STAT2, STK3, SVIL, SYPL1, TACC2, TAOK3, TBX18, TEC, TGFB3, TIMP1, TM7SF2, TMBIM1, TMCO4, TMEM127, TMEM150C, TMEM256-PLSCR3,
TMEM26, TMEM63A, TNFRSF1A, TNS2, TP53I13, TRIM5, TSLP, TSPAN8, TTC9, TUBG2, UNC5C, UXS1, VCAN, VIM, VTN, WIPI1, WNT5A, WSB1, YAP1, ZDHHC2, ZHX2, ZNF185, ZNF425, ZNF436, ZNF608

Down-regulated or lower (250):
GABRB3, SYT5, ELAVL4, SYT16, LINGO1, SPTBN4, EXPH5, KCNC1, SVOP, RAB3A, ST8SIA3, CCDC92B, CRMP1, RP11-586D19.1, SRRM4, SORBS1, SIX3, HPCA, HPCAL4, RAP1GAP, PPM1L, APBA1, NSG2, KCNC3, NOS2,
SNAP91, MYT1, CBLN1, LGI4, DPP6, BIN1, P2RY6, GOLGA7B, FEV, LOX, STMN4, KIF1A, CACNA1B, ATP2B2, AP3B2, RP11-1217F2.22, DGCR5, SFMBT2, PSD, SHANK1, ELOVL2, MAPK4, UNC5D, ITGA9, RIPPLY2,
CBLN2, OPRM1, SHB, PTPRN2, SHANK2, TLE1, MARCHF4, KCNH6, STXBP5L, KALRN, TMEM63C, PPIF, FUS, UNC79, TBX3, TAGLN3, SLC7A14, PPAT, AMER3, ANK2, NCKAP5, PDE8A, LHFPL4, GATA2, SYN1,
DOCK9, FOXN4, BASP1, RP11-561N12.2, ELAVL3, C1QL1, JPH1, CARMIL2, PNMA2, GNAO1, PNMA3, LRFN2, JPH3, NEFH, ZNF208, SLC6A11, RP11-738O11.13, MANEAL, CCDC33, SEZ6, MEGF9, SERPINA5, ATP1A3, CLVS1, PROKR2,
GPRIN1, KCNH7, SYK, MMP24, CHD5, GRM2, CELF4, DISP3, CAMKV, IGLON5, LRRTM2, NRSN1, XKR7, ATCAY, ACTR3B, PSAT1, RNF157, KCNK9, LRP8, SCRT2, NAPB, FAM135B, KCNK3, OTULINL, RP1-152L7.5,
LMO3, TUBB4A, LAMA1, SULT4A1, NMNAT2, CNTN4, PHACTR1, VEGFA, CPLX1, STX1A, GLDC, YBX2, SHC3, NYAP2, FAM216A, CHRDL1, ELAVL2, NRXN2, RPH3A, FOXP1, CALB1, PIWIL1, MVK, SEZ6L, SCRT1,
HMX1, MGST1, RIMBP2, IQSEC3, ADARB1, ACTL6B, PCBP3, JARID2, SCN3B, FAIM2, CACNG2, EMILIN3, RAB3C, SEPTIN3, PAX5, GALNT14, PCSK6, DTX1, ZNF727, TLCD3B, GDAP1L1, NALF2, ANK1, GRHL1, ADCYAP1R1,
TMEM178B, SLC7A5, NEFL, PPP2R2C, DDX25, SHISA7, BEND4, ZDHHC22, BICDL1, CGREF1, BRSK2, SV2C, CGN, BAHCC1, TUNAR, HRH3, SCG3, CNRIP1, TBXT, HAND1, FJX1, SLC35F3, SNCB, TMEM179, UNC13A,
DLGAP3, NOL4, NCAN, TFR2, SMPD3, PHF21B, HPCAL1, KCNT1, GRIN1, DHRS2, CDK5R2, SOX7, RFXAP, NUDT11, KIF5C, GDAP1, YARS1, GLB1L3, PGBD5, SYT7, HSPA12A, TMEM151A, ZBTB7C, PTPRN, CUX2,
SYT3, ITGB5, DOK4, KCNA3, CENPV, MAP6, PPEF1, FBLL1, LYN, KDM1A, MYT1L, FAM167A, EXOSC2, MAPT, REEP1, SIX6, CPLX2, PDE2A, LPAR3, OLFM1, MYC, KCNQ3, TMEM145, EPHA10, LHFPL3
